# AE-59-ZQ55_0.1uM

Organism: Homo sapiens
Source: Harmonizome dataset NIBR DRUG-seq U2OS MoA Box Gene Expression Profiles
Set type: drug perturbation
Association: gene-drug perturbation associations by differential expression of gene following drug perturbation
Measurement: gene expression by RNA-seq

Dose=0.1uM, Vofopitant, Tachykinin NK1 Antagonists targeting CYP2D6, TACR1 (Novartis, 6918331)

Increased expression (12):
RPL37, RPS28, MYL6, PLAC8, PPIC, DAD1, APRT, RPL18A, RNF138, MTHFD1, MYL2, EIF5AL1

Decreased expression (1):
- TFCP2 (transcription factor CP2)

Link: https://pubchem.ncbi.nlm.nih.gov/compound/6918331
